Gene set: ILK knockdown 96h HA1E
Species: Homo sapiens
Database: Enrichr library L1000 Kinase and GPCR Perturbations
Set type: genes differentially expressed after knockdown, knockout, mutation or overexpression of the named gene
Resource: https://clue.io/

Up-regulated or higher (300):
ABRAXAS2, ACHE, ADAM20, ADAMTS13, ADAMTS7, ADARB2, ADCY8, ADRB3, AFF3, AHI1, AKAP4, ALDOAP2, AMN, ANGEL1, ANKMY1, ANKS1B, AP5Z1, APBA1, ARHGAP1, ARSD, ATF7IP2, ATP6V0A2, AVPR1B, B3GAT3, B4GALT7,
B9D2, BAZ2A, BCL2L10, BCO1, BRD7P3, BRF1, BTRC, C14ORF56, CACNA1E, CCDC186, CCDC30, CCDC57, CCDC70, CDKL2, CDKN2A-AS1, CDYL, CEBPA, CFAP410, CFAP70, CHRNE, CLCN7, CNTLN, COPA, COQ7, CPLX2,
CPVL, CRX, CRYBB2, CRYBB3, CST8, CTLA4, CYP2U1, CYP2W1, CYP4F12, DCAF4, DCAKD, DDR1-DT, DDX25, DDX47, DDX49, DHODH, DISC1, DNAAF1, DNAAF8, DNAH3, DOCK6, DOHH, DPYSL4, DSCAM, DTNB,
DUX1, DYRK1B, EDA, EFR3B, ENTPD2, EPN1, ERC2-IT1, ERN2, EXD3, EXTL1, FAM182A, FAM182B, FGF18, FGF23, FLJ13224, FLJ42627, FOXE1, FRAS1, FUT5, GFRA2, GJD2, GLP1R, GON4L, GOSR2, GPT,
GSTT4, GTPBP4, H1-6, HDAC11, HGC6.3, HOXD9, HS6ST1, HSD17B14, HTR1A, HTT, HUNK, IFT122, IFT140, IGF2-AS, IL17A, IL21, INF2, IQCK, KCNA2, KCNC2, KCNH4, KCNQ1DN, KDM4A, KERA, KIR3DX1,
KRT19P2, KSR1, LAMA1, LGALS13, LIMK1, LINC00474, LINC01711, LLPH, LMAN2, LOC100129648, LOC100294145, LOC145678, LOC400084, LOC647070, LOC80054, LPAL2, LRIT1, LY6G6E, MADCAM1, MAMLD1, MAN1A2, MAP7, MAPK8IP3, MAST2, MCF2,
MGAT3, MMP16, MMP27, MOGAT2, MSRA, MTHFR, MTMR10, MVB12B, MYH15, NAB1, NBR2, NENF, NEUROD4, NPHP4, NPY6RP, NR1I2, NTN3, NUDT7, NYX, OPRM1, OR1F2P, OR7A17, OR7C2, OSBPL10, OSBPL7,
PCBP3, PCDH1, PCDHA2, PCNX2, PDCD1, PDCD11, PDCD6, PDE4D, PDX1, PELP1, PEX10, PEX16, PEX3, PFN1, PGF, PHF24, PI4KB, POLR2A, PP14571, PPP1R2C, PPY2P, PRDM10, PRDM16, PRELID3A, PRKACG,
PRKAR1B, PSG1, PTPN12, PXDN, QTGAL, RBBP9, RBMXL2, RECK, RECQL5, RELB, REST, RFTN1, RGR, RGS6, RNGTT, ROBO4, RPL13, RPL13A, RPL30, RPL34, RPL35A, RPL37, RPL39, RPL3L, RPL5,
RPL7, RPL9, RPS19, RPS20, RPS23, RPS27, RPS27A, RPS28, RPS29, RRN3P1, SACK1E, SCAND2P, SCN2B, SETDB1, SLC14A2, SLC16A8, SLC25A16, SLC26A1, SLC35C1, SLC39A9, SLC52A1, SLCO1A2, SMOX, SPIDR, SPN,
SRC, SYF2, SYMPK, SYT12, SZT2, TAAR5, TBC1D29P, TBKBP1, TBX6, TCL6, TCP10L3, THRA, TLE6, TLL2, TMEM121, TMEM94, TNKS, TNN, TNR, TP53AIP1, TPT1, TRBV10-2, TRGV5, TTLL5, TUBGCP2,
UBTD1, ULK4, UNC5C, VAC14, VAV3, VIM, VPS53, VWA7, WDTC1, WNT8B, WRNIP1, XYLB, ZBTB14, ZBTB7B, ZER1, ZFP64, ZFPL1, ZFR2, ZFYVE9, ZMIZ2, ZNF335, ZNF510, ZNF813, ZNF84, ZZEF1

Down-regulated or lower (300):
ABT1, ACTR5, ADAMTS8, AFG2B, AGFG2, AKIP1, ALDH1B1, ALDH1L1, AMBRA1, ANGPT4, AOC2, APBB1, APOOL, ARCN1, ARPP19, ASIC3, ASMTL-AS1, ATAD5, ATP2B3, AUNIP, AURKA, AZGP1P1, BBS7, BCKDK, BIRC5,
BLTP3B, BRD1, BRSK2, BTN2A2, C11orf58, CALD1, CAMK1, CBL, CDADC1, CDC25C, CDK2, CDKN2D, CDX4, CEP250, CES1, CHD4, CHRNA9, CNTNAP1, COLQ, COPS6, CPS1-IT1, CRYBB2P1, CSDC2, CTDSPL, CUZD1,
CYB5B, CYP2R1, CYRIB, DCAF15, DDAH1, DHX35, DLEU2, DMD, DSCC1, DVL3, E2F1, E2F8, EDRF1, EIF2B4, EIF4G2, ELL, ELP4, ERCC6L, ETV6, EXOG, EXOSC2, EYA3, FAABTP, FAM76A, FAM86C1P,
FBXL18, FGF16, FH, FLOT1, FOXD2, GAD2, GALK1, GAPDH, GAS2L1, GIPR, GIT2, GJA1, GJA9, GLRA1, GLUD2, GNG13, GOLGA8G, GPR50, GRAP2, GSN-AS1, GSTM4, GTF2A2, GTF2H1, GTSE1, H4C6,
HCRTR1, HERC3, HJURP, HLA-DRB6, HRH3, HTR1D, HUWE1, IFT38, IL5RA, ILK, INCENP, INPP5B, INSL6, INVS, KCNMB1, KIF18A, KIR2DL1, KLF12, KLK15, KMT2A, KMT5A, KRT37, KRTAP5-9, LMOD1, LOC100130741,
LOC100131532, LOC100287483, LOXL3, LRAT, LRP6, LRRC23, LZTR1, LZTS1, MAGEC2, MCHR1, MEIS2, MID1, MIR600HG, MIS18A, MOS, MRM1, MRPL13, MRPL49, MRPS18C, MSH6, MTERF4, MTNR1B, NCAPH, NCKIPSD, NCOR1,
NCS1, NDUFAF5, NECAB2, NECAB3, NEIL3, NEK1, NEK2, NGF, NOL10, NOS1, NPAT, NPPC, NRF1, NSL1, NT5DC3, NTSR1, NUP155, NUP160, NUP42, NUP88, OIP5, ONECUT2, OR1G1, OR2S2, OR5I1,
OR6A2, OR7A10, PADI4, PALB2, PARVA, PARVB, PAX3, PBX2, PCYT1B, PDE12, PDLIM7, PEX13, PGAP2, PGM5, PHF2, PHLPP1, PIK3R5, PILRA, PKN1, PLA2G2E, PLA2G5, PLEKHO2, POLB, POLDIP3, POLR3K,
POPDC2, PPCDC, PPP1R12A, PPP1R12B, PPP2R2D, PPP2R5A, PPP4R2, PRDM5, PRKACA, PRKAG2, PRKCG, PRKD1, PSMA1, PSMC3, PSMD11, PSMD13, PTPRJ, PYGL, PYGO1, RAB27A, RANBP1, RBBP5, RHOG, RHOT1, RLBP1,
RNF208, RRAGB, RRM1, RRP8, RSU1, S100A4, SAP130, SAP30, SBNO1, SCCPDH, SCGB1D1, SCGB1D2, SCLY, SETD2, SIGLEC9, SIRT4, SKA1, SLC25A22, SLC6A5, SMAD4, SMG7, SNTB2, SNX29P2, SPTLC2, SRF,
SRSF4, SSX1, STAT5A, STAT5B, STIM1, STK3, SUV39H2, TAB1, TACR2, TADA2A, TADA3, TEAD1, TEAD3, TEC, TECTA, TES, THOC5, THPO, THTPA, TIMM17A, TMCO6, TNFRSF8, TNRC6B, TOP3A, TPI1,
TRAIP, TRIM3, TRIM66, TRPM1, TSG101, TSSC4, TTC31, TTC33, TYMS, UMPS, USP39, VCL, VENTX, WWP2, XRCC6, YY2, ZBTB7A, ZCCHC4, ZDHHC13, ZMAT5, ZNF174, ZNF460, ZNF609, ZNF771, ZP2
